Gene list: GSE184892 0 V 1 TREHALOSE HUMAN
Species: Homo sapiens
Database: Enrichr library RummaGEO DrugPerturbations 2025
Study: GSE184892
Set type: genes differentially expressed after treatment with a drug or compound
Resource: https://rummageo.com/

Up-regulated or higher (393):
AAK1, ABCA3, ABCA7, ABCC10, ACP6, ACSS2, ADAT1, ADCY8, ADGRG6, AFTPH, AGFG2, AKAP11, AKR1C1, ALG10B, AMDHD2, AMPD1, ANGPT2, ANXA1, ANXA7, AP5M1, AP5S1, APLP2, APP, ARFIP2, ARG2,
ARMCX6, ARRB1, ASB6, ATP11C, ATP1A4, ATP1B1, ATP1B3, ATP6V0A1, ATP6V0C, ATP6V0D1, ATP6V1E1, ATP6V1H, B4GALT5, BAIAP2, BAZ2A, BBS2, BDNF, BHLHE41, BORCS6, BRME1, BROX, BTBD10, BTLA, C2CD3, C9orf78,
CAB39L, CACNA1E, CALB1, CAPN5, CARMIL1, CARS2, CAVIN2, CAVIN4, CC2D1B, CCAR1, CCDC136, CCDC6, CCN3, CCNDBP1, CD22, CD2BP2, CDK12, CDK5, CDPF1, CHMP6, CIC, CIMAP1D, CISD1, CKB, CLCN3,
CLCN6, CLCN7, CLN3, CLPTM1L, CLTA, CLTC, COBLL1, COPS4, COPS5, COX20, CPNE8, CPSF6, CREB3L4, CREM, CSDC2, CTCF, CXXC1, CYP27C1, DAG1, DCAF11, DDIT4L, DHX32, DHX38, DIDO1, DNAJC13,
DRAM1, DSTN, DTWD2, DYNC1LI1, EHMT2, EID2, EMC3, EMILIN2, EPG5, EPHX4, EPS8L2, ERCC6, FAM133B, FAM167B, FAM43B, FAM89B, FBF1, FBXO2, FMN2, FOXF1, FST, FTSJ3, GALM, GBA1, GBP2,
GDE1, GET4, GHITM, GNA13, GNPTAB, GOLT1A, GPER1, GPRASP2, GPRC5A, GSPT1, GTF3C6, H1-0, HCFC1R1, HEATR5A, HECTD3, HID1, HIF1AN, HNRNPH3, HNRNPLL, HSPA2, HSPB8, HSPH1, IDH1, IFIT3, IGFBP6,
IL12A, IQCN, ISYNA1, JRK, KCNC3, KCNE4, KCNS1, KCTD7, KDM1B, KIF13A, KL, KLHL21, KRTAP2-3, LAMP1, LAYN, LCMT2, LIMA1, LMAN2L, LRRC37B, LSG1, LSM1, LY96, M6PR, MACIR, MADD,
MAF1, MAGIX, MAP1B, MAPRE2, MBD4, MBNL1, MCOLN1, MED18, MFSD8, MGAT5B, MICA, MIEN1, MINDY3, MKLN1, MMP16, MON1A, MRGPRF, MRPL45, MRPS6, MSRB1, MTIF3, MTMR11, MTUS1, MYOM2, NAA80,
NAB2, NACAD, NADK2, NAGPA, NAPG, NAPSA, NAT8, NCKAP1, NCOA3, NDRG3, NEK7, NELL2, NFYC, NIPAL3, NKAPL, NTN4, OGFRL1, ORAI3, OSBPL11, OSTM1, OXTR, PADI1, PALB2, PANK2, PAQR8,
PCDHB16, PCDHGA12, PCDHGB4, PDCL3, PDP2, PEBP1, PELO, PENK, PFKFB2, PGAP4, PGM2L1, PGRMC1, PHETA1, PHF1, PICK1, PIGG, PIK3R3, PINK1, PIP4K2C, PKIG, PLPBP, PLS3, PPIP5K1, PPME1, PPP1R10,
PPP1R12A, PPP1R3F, PPP4R3A, PPT2, PRKD2, PRPSAP2, PRRX1, PRSS35, PSG5, PSMC2, PTGER3, PTGR1, RAB6A, RAB7A, RABEP2, RABIF, RBM19, RCAN1, RELCH, RFPL4B, RGS4, RHBDF1, RIGI, RIMOC1, RLIM,
RNASEH1, RNF187, ROCK1, RPTOR, RRAGC, RSRP1, SAMM50, SAP18, SC5D, SCAND3, SEC14L1, SELPLG, SERPINI1, SERTAD4, SH2D4A, SH2D5, SIRT7, SKAP2, SLC12A8, SLC16A13, SLC16A4, SLC19A1, SLC27A4, SLC38A2, SLC49A4,
SLC5A3, SLC6A12, SLC6A9, SLC9B2, SMG5, SMG7, SMIM30, SNAPC3, SNX25, SOX9, SPHK2, SPRING1, SPRYD4, ST6GALNAC4, ST8SIA6, STARD10, STBD1, STK4, STX1B, STX4, SUCLA2, SUDS3, SUOX, SUPT4H1, SYNM,
SYT1, SYT12, TACC2, TADA3, TDRD7, TFIP11, THYN1, TIMP3, TLR6, TMEM102, TMEM255B, TMEM70, TMPRSS4, TMX4, TNFRSF10C, TNFSF9, TNRC6B, TOP3B, TRAPPC2L, TRIM21, TRIM27, TRIM41, TRIM5, TRMT1L, TRMT2B,
TSC22D4, TSPYL2, TTC1, TUSC2, UAP1L1, UBASH3B, UGDH, ULK3, USP24, USP4, UTP25, VARS2, VAT1, VPS18, VPS26C, VPS33A, VPS41, VSIG2, VTI1A, WASHC2A, WBP2, WDR44, WDSUB1, WWP2, ZBTB18,
ZBTB45, ZCCHC12, ZDHHC21, ZFC3H1, ZFHX2, ZFP28, ZFYVE26, ZKSCAN5, ZMPSTE24, ZNF229, ZNF300, ZNF384, ZNF512, ZNF525, ZNF622, ZNF883, ZNHIT2, ZSCAN16

Down-regulated or lower (341):
ABCA2, ABCC3, ABI2, ABL1, ACAD10, ACKR3, ADAM28, ADCY8, ALDH1B1, ALDH3B1, ALDH3B2, ANKRD44, AP2A1, ARHGEF25, ARMC8, ASMTL, ATF3, ATP6AP2, ATRN, AUTS2, B4GALT1, BCL3, BHLHE40, BMP2, BMPER,
BRD1, BRD3, BRWD1, BTN3A3, C1orf198, C5, C5orf15, CAMK1D, CAMKK2, CASP10, CCS, CDK5RAP2, CDKN2A, CEBPB, CENPT, CEP20, CERCAM, CFB, CFH, CHCHD10, CHIC2, CLCC1, CLIC6, CLTCL1, CMPK1,
CNTLN, CNTNAP1, COL13A1, COL18A1, COL23A1, COL4A1, COL4A2, COL6A1, COL6A2, COPA, CORIN, CPED1, CPNE3, CRELD1, CRYBG1, CTNNB1, CTNNBIP1, CTSK, CUX1, CXCL2, CYGB, CYP27A1, DCAKD, DCHS1, DCN,
DCPS, DDIT4, DDX39B, DDX60, DECR1, DECR2, DENND2B, DENND5A, DIO3, DIRAS3, DNAJB1, DNM1, DOCK1, DPP7, DSG1, DYNC2I1, EBF4, EDNRB, EEF2, EFEMP2, EGFR, EIF2S3, EIF3E, EIF4B, EIF4G2,
EMID1, ERAP1, ERAP2, EVC, FAM20A, FAM20C, FAM3C, FBLN1, FCGRT, FGFR1, FKBP9, FOXC1, FSTL3, GAS1, GGCT, GLMN, GPSM1, GSDMD, GUCY1B1, HDAC7, HELZ2, HEXD, HIBADH, HLA-A, HLA-E,
HNRNPK, HSPG2, IDH2, IFI35, IFI6, IFITM1, IFNGR2, IFT80, IGDCC4, IGFBP4, IGIP, IL13RA1, IL6, ITFG2, ITM2C, JAK1, KCTD15, KLF3, KLF6, KREMEN1, LEPROT, LIF, LLGL1, LOXL1, LOXL3,
LPP, LRRC32, LRRK1, LRRK2, LSM14A, LTBP4, MAFF, MAN1A1, MAN2B1, MAN2C1, MAP4, MAP7, MARK4, MAST3, MCL1, MIB1, MLLT6, MMD, MMP12, MMP14, MOB1A, MRPL13, MSRB3, MTHFD2, MXRA7,
MYADM, MYC, NACA, NAMPT, NDRG1, NEMP2, NFKB1, NFKBIE, NGLY1, NLGN2, NOP53, NPRL3, NPY4R2, NR4A2, NREP, NSMF, NSUN6, NUCB1, NUCKS1, NUP160, OPLAH, OSBPL5, OSMR, OTUD4, P4HA1,
PABPC1, PBX2, PCBP3, PCNX1, PDZRN3, PFKL, PGGHG, PHC2, PHF10, PID1, PLD2, PLEC, PLEKHA4, PLSCR1, PLXNB2, PLXNC1, PM20D1, PMEPA1, PNPO, POGLUT3, PRRT2, PTGIR, PTGS2, PWWP3A, PYGL,
QKI, QTRT1, RBMS1, RDX, RGCC, RHOQ, RPL10A, RPL13A, RPL15, RPL19, RPL3, RPL31, RPL34, RPL39, RPL5, RPL7, RPS12, RPS20, RPS27, RPS3A, RPS4Y1, RPS6KA3, RPS8, RRAS, RRBP1,
RSF1, RSL24D1, RTL8C, RUNX2, RUSF1, SALL2, SAMD4B, SBNO2, SCARA3, SCD5, SCFD2, SCO2, SEC24A, SEC24D, SELENOF, SELENON, SEPTIN2, SEPTIN8, SERPINH1, SEZ6L2, SGCE, SH3BP2, SH3RF3, SHC3, SIX5,
SLC12A4, SLC12A9, SLC1A3, SLC24A3, SLC25A6, SLC27A1, SLC2A10, SLC37A3, SLC38A1, SLC66A2, SMCHD1, SNTB1, SNX5, SORCS2, SORT1, SP3, SPON1, SPTSSA, SRPX2, SRRM2, SUB1, SUPT3H, SVIL, TAF4B, TELO2,
TFPI, TGFBR1, THBS2, TMBIM4, TMEM165, TMEM168, TMEM176A, TMEM176B, TMTC1, TNFAIP6, TNFAIP8, TNS1, TOMM20, TOP2B, TP53I11, TPR, TPT1, TRNP1, TRPM4, TRPV4, TSC2, TSC22D1, TSHZ3, TTC39B, U2SURP,
UBA7, UBE2E1, UBE2L6, UFM1, WDR35, WIPI1, WTAP, XBP1, YARS1, ZEB2, ZMYM4, ZMYND11, ZNF22, ZNF503, ZNF516, ZNF609
